PTPRG
Homo sapiens, Harmonizome dataset CM4AI KOLF21J CRISPRi Gene Perturbation Atlas

protein tyrosine phosphatase, receptor type, G. The protein encoded by this gene is a member of the protein tyrosine phosphatase (PTP) family. PTPs are known to be signaling molecules that regulate a variety of cellular processes including cell growth, differentiation, mitotic cycle, and oncogenic transformation. This PTP possesses an extracellular region, a single transmembrane region, and two tandem intracytoplasmic catalytic domains, and thus represents a receptor-type PTP. The extracellular region of this PTP contains a carbonic anhydrase-like (CAH) domain, which is also found in the extracellular region of PTPRBETA/ZETA. This gene is located in a chromosomal region that is frequently deleted in renal cell carcinoma and lung carcinoma, thus is thought to be a candidate tumor suppressor gene. [provided by RefSeq, Jul 2008] (NCBI Entrez Gene Database, 5793)

Set type: gene perturbation
Association: gene-gene perturbation associations by differential expression of gene A following perturbation of gene B
Measurement: gene expression by RNA-seq

Increased expression (327):
NTRK1, UGT1A7, AMBRA1, GSTM5, ATG13, GJB5, LRRC58, MTTP, MT1HL1, SNAP25, GYPE, KCNMB1, SLC23A3, RBM7, TRIM77, PDIA2, DACH2, TSSK6, TMPRSS11D, SOX7, ROBO4, NPPB, IZUMO3, SERPINA12, IGFL3,
SPAM1, TXNDC5, NXPH4, FABP1, ZEB2, C1orf116, SPRR1B, CXCL2, GSG1, SPACA3, HES2, TDO2, FAM9B, PMCH, CENPW, LHX6, BLOC1S3, RNASE6, SMCO3, SOST, GRM6, MEIG1, CCR10, CHRNB3, KLLN,
OR1L8, LCN10, RGPD4, SMIM5, CRH, DPPA3, TMEM82, NPIPA5, PSMC2, CRYGB, LBX2, CAPS, SULT6B1, OR4D9, KRTAP13-4, HBA2, SPMAP2L, GNGT2, OTOF, UCMA, SAPCD1, CADM2, ADGRG7, HEY1, TBC1D3L,
SLC2A7, MIPEP, ACSL5, PIRT, TMEM40, ASB9, SQOR, ELOC, SPMIP11, SAXO5, LINC02560, H2BK1, LOC124903233, C20orf204, CFAP141, JAML, WASHC1, HJV, TBXT, GPRASP3, CPHXL2, TTLL13, ACTL6A, ZNF441, ABCA9,
AWAT1, RER1, TACSTD2, GGACT, STYK1, ULBP1, SP140, SCN10A, ZSWIM2, THPO, TEX101, CCDC17, PCDHB10, ELAVL3, ANLN, LEF1, FRMD4A, ASIC3, COX8C, GPR85, PNPLA1, PABPC1L2A, PGA5, CCR9, PRR7,
FAM186A, LECT2, APOBEC4, ZAN, SH3TC1, ISM2, ACADL, FCN3, KRT222, NOP14, LRRIQ3, CALHM1, SLC6A17, F2RL3, SERINC4, CD5L, SLC6A13, PAGE4, CYS1, ENTPD2, LMOD1, CXCR5, S100A14, PHYHIP, TMEM150B,
NBPF8, GABRD, PCDHGB2, RSAD2, GAGE10, DNAJB13, RAB40A, NUP93, GRIN1, KCNA6, SYNC, F2RL2, COX7B2, TEKT5, PPP1R14D, ATP10B, ADGRD1, NOBOX, AOAH, MEIS2, ADCY4, CASQ2, LAMB3, CNR2, C10orf105,
SLC17A3, SEC61A1, LPCAT4, IFFO1, TSPYL5, SPHKAP, TIPE2, SCARF1, NLRP14, NTF4, TEX11, MUC7, FSHR, CALR3, CTXN2, LY96, SLC4A1, CRYBA1, SLC17A8, GCNT3, NLRP1, AMER2, AOC3, CD177, KCNK15,
TBC1D21, WFDC10A, PADI4, ABCD2, SDSL, GPR68, GEMIN4, PIAS3, LPAR5, PSMA8, LRRC38, AHSP, OR1B1, ZMYND12, DBH, CLEC2B, SPTLC3, NOP56, TCF21, NAT16, WNK4, CD8A, CARD9, CHRDL2, NRBP1,
NKPD1, CYP4V2, MORF4L1, B3GNT8, LRRC39, FES, FTH1, SAP30BP, ACTR8, LDB1, PMFBP1, MRPS23, DOP1B, FEM1C, STK16, SMAD4, MPG, KCNJ6, RHPN1, ZNF230, ZNF764, METTL27, IRF9, SRSF7, CDH23,
COQ7, NEK8, CDC45, RPS19BP1, IRS1, RRM2, NES, NXT2, ATP7B, NSMCE4A, TIMM17A, EPHA6, NUDT4, GNA11, PGD, ARL10, APP, MTUS1, EDNRB, GAL, MORN2, TNFAIP6, GGNBP2, ZNF146, PALM,
DDX17, ATP5MC1, PSMB2, RNF149, HAVCR2, PRDX5, DTNA, BCKDK, LPIN1, ANXA2, PQBP1, KIF18A, RPL23, GMEB2, MTA1, RADIL, KLHL42, PFKM, MED20, VSNL1, ZSWIM5, ZNF121, WIPF2, TACO1, TRIP13,
ADCK2, RAB10, ARHGAP1, SOX2, TSPAN2, SNX2, NPL, S100A11, INSIG1, PHYKPL, TIPE1, SEMA6D, BTBD2, WIPI1, CDR2, AVL9, SMC1B, VPS18, CKMT2, SLC8A2, NDUFB11, RAMP2, TVP23B, NME1, ACOT13,
SIX5, BLVRB

Decreased expression (168):
RTN4RL2, KCNIP1, BTLA, RPRD1B, VCAN, CD7, SALL3, ENC1, GP6, EIF2B3, SAMD13, C2, RRAGB, PTPRG, RASAL1, OR2H2, RUBCNL, RPLP0, USE1, MSS51, FRA10AC1, CFAP91, PPCDC, ACCS, HLA-DQB1,
NDNF, MATR3, ZNF83, BRCA2, FSTL3, RPAP1, PABPC5, ZNF280D, CHRND, TMEM88, RHOXF2, PCDHA5, ARHGAP30, SIX1, PKP3, ZBTB42, PPT2, KCNIP2, H2BC10, CRYGN, CYP26A1, LYNX1, ITIH4, SERTM1, PNCK,
ELF4, ADAM33, PANO1, NLRP10, ZNF829, CD86, TMT1B, SLC7A14, HTR1E, SCARF2, RANBP3L, ODAD1, CHSY3, BEAN1, LSMEM1, POU2AF3, FERMT3, CPLANE2, CTSO, RIBC1, ANAPC2, CCNA1, DENND2D, PATL2, AMOTL1,
STMN3, ZNF703, LMNB2, SLC22A1, IFI16, C5orf47, ARHGEF9, NHLRC1, DNAH10, COL6A6, HCN2, RABGGTA, GET4, TNFRSF11B, ZNF789, SPRY1, COPG1, CFAP70, ANAPC4, MSN, PCDHB5, KARS1, CRTC2, WDR70, IKZF3,
HUNK, ZNF566, ADCY1, EHBP1, ZSCAN29, MDM4, KCNK1, DYNC1LI1, UBR5, TMEM94, L1TD1, COL24A1, H2BC12, TWIST2, IQSEC3, SLC38A10, VHL, DUS4L, NUBP1, CWC22, SLCO6A1, ENHO, ZNF532, SALL4, ARHGEF28,
SLC9A6, RHOBTB2, GMPR, KLHDC9, ZNF548, BHLHE41, TLE2, ZNF543, ZNF763, PPM1A, SMIM14, UPF2, POMGNT2, CENPE, ADSS1, FBXL19, SDR42E2, LOC122526780, RHBDL3, IL6ST-DT, ARHGAP23, DHRS2, BMP1, AZU1, NARF,
COL6A3, SLC5A4, GIP, HGF, KLHL27, DDX39A, ITGA7, ZMPSTE24, KCNAB2, NR6A1, NUDCD2, BLOC1S2, NOSTRIN, ACAA2, NEK11, FSTL4, ZNF660-ZNF197, CA10
